Epothilone
Homo sapiens, Enrichr library LINCS L1000 Chem Pert Consensus Sigs

Set type: genes differentially expressed after treatment with a drug or compound
Resource: https://maayanlab.cloud/sigcom-lincs/#/Download

Up-regulated or higher (238):
ACSL1, ACTN1, ADRM1, ALCAM, ALOX5AP, ANPEP, ANXA1, AP3D1, AREG, ARL4A, AURKA, AUTS2, AXIN1, AXL, AZGP1, BAG3, BCAT1, BCL2A1, BCL3, BIK, BRD2, BUB1, C5AR1, CAB39, CAV1,
CAVIN1, CCDC86, CCN1, CCNA1, CCNB1, CCNB2, CCT6A, CDC123, CDC20, CDKN3, CENPE, CERS6, CHERP, CHI3L1, CHST11, CLDN8, CLIP2, COBL, COCH, COTL1, CPSF6, CSGALNACT1, CST7, CXCL3, CXCL8,
CYTIP, DAXX, DDX10, DDX39A, DENND1B, DEPDC1, DIAPH2, DIRAS3, DLC1, DLGAP5, DLK1, DNAJC2, DNAJC7, DNTTIP2, ECPAS, EGR1, EIF3A, EIF3B, EIF3J, EIF5, ELOA, EMP3, EPCAM, EREG, ESF1,
ETF1, FAM53C, FNBP1, FOSL1, FOXD1, FSCN1, FTH1, FXR1, FXYD5, GAL, GATAD2A, GLIPR1, GMPR, GNA11, GNA13, GNL2, GPM6B, GPR183, GRB14, HACD1, HMG20B, HOMER1, HSP90AB1, IER3, IL1B,
IL7R, IRAK1, ITGA5, ITGA6, ITPKB, JMJD6, KIF14, KIF20A, KIF5B, KLK10, KLK11, KPNA2, KPNA4, KPNB1, LAMP3, LANCL2, LARP1, LEFTY1, LHFPL2, LHFPL6, LOXL2, LPL, LRRC59, LSM7, LTF,
MAP4K4, MARK4, MED1, METAP2, MFSD12, MKI67, MKNK2, MS4A3, MSN, MT1E, MT1G, MT1H, MT1HL1, MT1M, MT1X, MYO5A, NAA15, NDC80, NEBL, NEFH, NELL2, NFKB1, NOP16, NOSIP, NPTX2,
NRIP3, NT5E, NXF3, P3H2, PAK4, PCDH9, PDE4B, PFKFB3, PFKP, PHLDA1, PHLDA2, PIEZO1, PITPNC1, PITRM1, PLAUR, PLK1, PODXL, POLR3E, POSTN, PPP2R5E, PRKCA, PSMB7, PSMD12, PSMD9, PSME4,
PSRC1, PTGS2, PTPN12, PTX3, RBM34, RBMS1, REEP5, RELB, RGCC, RGS10, RIPK2, RPL36AL, RPP38, RRS1, RSL1D1, RTCA, RUBCNL, RUNX3, SAFB2, SAP18, SATB2, SCD5, SEC61G, SEC62, SENP6,
SERPINA5, SFPQ, SH2B3, SLC2A5, SLC39A8, SNAPC1, SPAG5, ST6GAL1, STAR, STK17A, SUPT3H, SYNCRIP, TAOK3, TARP, TBC1D1, TBC1D8, TBC1D9B, TCL1A, TGFB1, TIMM13, TMEM158, TP53BP2, TPBG, TPM4, TPSAB1,
TPSB2, TREM1, TRIM14, TUBA4A, TUBB2A, TUBB2B, TUBB6, UBE2S, UTP14A, WT1, WWC2, ZNF430, ZYX

Down-regulated or lower (246):
ACKR3, ACTL6A, ADGRG6, ADH1C, ADH5, ADIRF, AGA, AGR2, AHCY, AHR, AKR1A1, AKR1B10, AKR1C1, AKR1C2, AKR1C3, AKR7A2, AKR7A3, ALDH1A1, ALDH2, ALDH3A1, AMDHD2, ANG, ANXA4, APLP2, ASPH,
ATAD2, ATP1B1, ATP2A3, B4GALT5, BANF1, BET1, BNIP3, C1S, CAMK2N1, CCNE2, CCNF, CD99, CDC45, CDC7, CDCA4, CDK1, CDK2, CDKN2C, CES1, CFB, CFH, CHEK2, COG5, COL3A1, COPS7A,
COX8A, CPB1, CPE, CPNE3, CPOX, CPS1, CRIP1, CRIP2, CRYL1, CST3, CTSK, CXCL14, CXCL9, CYB5A, CYP4F3, DAD1, DCK, DEPP1, DHRS1, DHX40, DNAJA3, DNAJB1, DTL, DUSP11, EED,
EIF6, EMX2, ENO2, ERGIC3, ERLIN2, FANCG, FBLN1, FBXO3, FEN1, FGB, FGL2, FIS1, FMOD, FOXG1, FOXJ3, FRZB, FXYD3, G3BP1, GATM, GINS1, GOLPH3, GPX1, GPX2, GSTA4, GSTM3,
HADH, HAUS4, HBB, HELLS, HILPDA, HNRNPH2, HPGD, HSD17B2, IDH1, IFI6, IFNGR1, IMPA2, INSIG2, IRF9, KCNE4, KDELR3, KDM5D, KRT7, KRT8, LACTB2, LAMP2, LAMP5, LDOC1, LGALS3BP, LIPA,
LPAR1, LUM, LYZ, MAGED1, MANSC1, MBP, MCM2, MCM3, MCM4, MCM5, MCM6, MDFIC, MDK, MEIS1, MELK, MFAP4, MORC4, MPV17, MSLN, MTHFD2, MTMR11, MUC5AC, MXRA5, NQO1, NREP,
NSL1, NUSAP1, P4HTM, PBLD, PCLAF, PCNA, PDGFRL, PDIA6, PEX11B, PFN2, PHTF2, PLCXD1, PLEKHF2, PLTP, POLD3, POLE2, PPIC, PPP1R3C, PRDX3, PTGIS, PTP4A3, RAB5IF, RAD1, RAD51AP1, RANBP1,
RBBP4, RBL1, RCN2, RECQL, RELN, RFC4, RFC5, RIN2, RMI1, RP2, RPN2, RPS4Y1, RRM2, S100A14, SCAND1, SERPINB3, SHMT1, SIK1, SKP2, SLBP, SLC75A1, SMPDL3A, SPINK1, SPRY1, SPTSSA,
SSPN, SST, STAT1, STMN2, SUB1, SYNE2, TBX3, TCEAL1, TCEAL9, TCIM, TFF3, THBS2, TM4SF1, TMEM106C, TMEM14A, TMEM165, TMEM230, TMEM267, TMEM38B, TMEM45A, TNFRSF1A, TNS3, TOMM70, TOP2A, TOPBP1,
TPI1, TSPAN6, TSPAN8, TYMS, UBE2A, UBE2C, UBR7, UCP2, UGT2A3, UGT2B15, UGT2B28, UNG, USP1, VCAM1, VPS35, VPS72, WEE1, WFDC2, YEATS4, ZSCAN18, ZWINT
